basal_PTP1B_KO vs wt_MEF (Mouse) [18515860]
Mus musculus (genes given as human orthologs), Harmonizome dataset SILAC Phosphoproteomics Signatures of Differentially Phosphorylated Proteins for Gene Perturbations

Study: PMID:18515860
Set type: gene perturbation
Association: protein-gene associations by differential phosphorylation of protein following genetic perturbation of cells
Measurement: protein phosphorylation by SILAC

Increased phosphorylation (52):
- ABI1 (abl interactor 1)
- ADGRL2 (adhesion G protein-coupled receptor L2)
- ANKS1A (ankyrin repeat and sterile alpha motif domain containing 1A)
- ARHGAP12 (Rho GTPase activating protein 12)
- AXL (AXL receptor tyrosine kinase)
- CTNND1 (catenin delta 1)
- CTNND2 (catenin delta 2)
- CTTN (cortactin)
- DDR2 (discoidin domain receptor tyrosine kinase 2)
- DENND2B (DENN domain containing 2B)
- DOK1 (docking protein 1)
- EGFR (epidermal growth factor receptor)
- EPHA4 (EPH receptor A4)
- EPS15L1 (epidermal growth factor receptor pathway substrate 15 like 1)
- FCHSD2 (FCH and double SH3 domains 2)
- FER (FER tyrosine kinase)
- FERMT2 (FERM domain containing kindlin 2)
- FYN (FYN proto-oncogene, Src family tyrosine kinase)
- GIT2 (GIT ArfGAP 2)
- GJA1 (gap junction protein alpha 1)
- IGF1R (insulin like growth factor 1 receptor)
- ITGB1 (integrin subunit beta 1)
- ITSN2 (intersectin 2)
- KIRREL1 (kirre like nephrin family adhesion molecule 1)
- LAPTM4A (lysosomal protein transmembrane 4 alpha)
- LDLR (low density lipoprotein receptor)
- LPP (LIM domain containing preferred translocation partner in lipoma)
- MAPK1 (mitogen-activated protein kinase 1)
- MEGF10 (multiple EGF like domains 10)
- NCK2 (NCK adaptor protein 2)
- NECTIN2 (nectin cell adhesion molecule 2)
- NEDD9 (neural precursor cell expressed, developmentally down-regulated 9)
- OPHN1 (oligophrenin 1)
- PARD3 (par-3 family cell polarity regulator)
- PDGFRB (platelet derived growth factor receptor beta)
- PEAK1 (pseudopodium enriched atypical kinase 1)
- PIK3CA (phosphatidylinositol-4,5-bisphosphate 3-kinase catalytic subunit alpha)
- PLCG1 (phospholipase C gamma 1)
- PRAG1 (PEAK1 related, kinase-activating pseudokinase 1)
- PTK2 (protein tyrosine kinase 2)
- PXN (paxillin)
- RAB7A (RAB7A, member RAS oncogene family)
- SDCBP (syndecan binding protein)
- SH3PXD2A (SH3 and PX domains 2A)
- SHC1 (SHC adaptor protein 1)
- SLC12A4 (solute carrier family 12 member 4)
- TGFB1I1 (transforming growth factor beta 1 induced transcript 1)
- TJP1 (tight junction protein 1)
- TNK2 (tyrosine kinase non receptor 2)
- TNS1 (tensin 1)
- UNC5B (unc-5 netrin receptor B)
- VAV3 (vav guanine nucleotide exchange factor 3)

Decreased phosphorylation (10):
- EFNB2 (ephrin B2)
- EPHB2 (EPH receptor B2)
- EPHB3 (EPH receptor B3)
- EPHB4 (EPH receptor B4)
- GAB1 (GRB2 associated binding protein 1)
- IFITM2 (interferon induced transmembrane protein 2)
- IFITM3 (interferon induced transmembrane protein 3)
- PDGFA (platelet derived growth factor subunit A)
- TNS2 (tensin 2)
- ZDHHC8 (zDHHC palmitoyltransferase 8)
